Gene set: BRD-A54632525_-666_A375_6.0_h_10.0_um
Species: Homo sapiens
Database: Harmonizome dataset LINCS L1000 CMAP Signatures of Differentially Expressed Genes for Small Molecules
Set type: small molecule perturbation
Association: gene-small molecule associations by differential expression of gene following small molecule perturbation
Measurement: gene expression by L1000 assay

Increased expression (41):
MAFF, KDM5D, BNIP3L, DDIT4, GPM6B, ALDOC, DDX3Y, IGFBP2, TXNIP, G0S2, BNIP3, IFITM1, HERPUD1, PFKFB3, KDM4B, EIF1AY, CHAC1, FGFR3, GLUL, PDGFA, CFB, HSD11B1, SLPI, 1060P11.3, RPS4Y1,
AXL, ENPP4, TNIP1, COX7A1, CXCL8, JCHAIN, PDK1, CDKN1C, DSP, PMAIP1, DCN, LRRC15, ORM1, EEF1A2, LTF, ASNS

Decreased expression (20):
ACTG2, MMP7, ID4, COL3A1, MPPED2, H2BC5, DMD, WT1, LRP2, XIST, CDKN2A, H2AC6, ST6GALNAC5, FBXL12, HSPA1A, LAPTM4B, DCLK1, KIF20A, PRUNE2, IGF2BP3
